Silenced gene: DDIT4L
Species: Homo sapiens
Database: CM4AI KOLF21J CRISPRi Gene Perturbation Atlas, Harmonizome

Up-regulated genes (221):
ABCA4, ACTA2, ADAMDEC1, ADAMTSL5, ADGB, AHCYL1, AMDHD1, ANKRD2, ANKRD53, ANO3, ARHGEF38, ASB15, ASCL5, ATP6V1E1, ATXN2, BARX2, BCAS1, BCAT2, BUD23, C1orf232, C3orf22, C5AR2, CAPN14, CAPN2, CASP8,
CD5, CDH19, CDRT15L2, CEBPE, CH25H, CHRNA6, CHRND, CIMIP6, CLEC17A, CLEC5A, CPEB4, CSAG3, CTRB1, CTSE, CXorf58, CXorf65, DEFA6, DEFB136, DLK1, DLK2, DLL4, DLX5, DPEP2, DSPP, DUSP29,
DYNLRB2, EBLN1, EGLN1, EXOC3L1, EYA3, FAM9B, FGF21, FGL2, FIBIN, FLRT2, FOLH1, FOXN1, GAB4, GAMT, GASK1B, GFRAL, GLOD5, GLYATL1B, GOLGA6A, GPR62, GRXCR2, GTF3A, HCRT, HHIPL2, HMGCS2,
HNRNPH1, HORMAD1, IBSP, ICAM2, IGF2R, INHBA, IQCF3, ITGB2, ITIH2, KCNA1, KCNU1, KCTD10, KCTD16, KIAA0930, KIF1C, KL, KLF2, LHX3, LOC122394732, LTA, LYPD2, LZTFL1, LZTR1, MAGEA10, MEOX1,
MFAP5, MGAT4D, MGST1, MMP13, MPHOSPH8, MRGPRX3, MUC13, MYEOV, MYL4, MYOZ2, NBPF15, NEU4, NLRP3, NLRP5, NNMT, NOG, NPNT, NR5A1, NTRK1, NUP153, NYAP2, OCM, OR2A1, OR2A14, OR2L2,
OR51I2, OR52N5, OR8H1, OR9G1, ORM1, OTUD5, P2RY4, P2RY6, PANX2, PCDH12, PCDHA13, PCDHA7, PDE1A, PECAM1, PHACTR3, PLA1A, PLAU, PLPP4, POLR3K, PON1, PPEF2, PPP1R14C, PPP1R3A, PPY, PSMD12,
PSORS1C1, PTH, PTPN20, RAB41, RAB7B, RAX, RFX6, RGS10, RNF112, S100P, SAG, SBSN, SCGN, SCRT1, SELPLG, SERINC4, SERPINA11, SERPINB5, SGCA, SHOX2, SKOR2, SLC16A10, SLC17A3, SLC17A8, SLC22A10,
SLC36A3, SLC7A13, SLC7A4, SLCO1C1, SMCO1, SMPDL3B, SRMS, SSTR3, STEAP1B, STK32B, STXBP6, SYN2, TAL1, TCN1, TCP11, TCP11X2, TEX55, TIMP2, TLE7, TLR6, TMCO2, TMEM191B, TNFSF10, TREX2, TRIM74,
TRPM1, TSC22D3, TSPAN12, TTC24, TTC3, TUBAL3, UCN, USP31, USP40, VAV3, VNN1, VNN2, VSIR, VTCN1, WWP2, ZNF212, ZNF32, ZNF335, ZNF593OS, ZNF782, ZSWIM2
